Organism: Mus musculus
Source: Enrichr library Aging Perturbations from GEO
Set type: genes differentially expressed between older and younger samples
Resource: http://www.ncbi.nlm.nih.gov/geo/

Up-regulated or higher (494):
Atp6v0e2, Psmd6, Glrb, Ctxn1, Map1lc3a, Rrp1, Rad23b, Scn1b, Pcdhga10, Rab6a, Cdh2, Eno2, Syn1, Mt2, Rab10, Mat2b, Spock2, Tmem147, M6pr, Nrsn1, Reep5, Sgk1, Plppr2, Sqstm1, Ppp2r2b,
Scamp5, Lrp11, Iqschfp, Oxct1, Smim48, Grm5, Pls3, Mdh1, Dctn6, Scamp1, Gm13363, Pink1, Ranbp9, Psd, Septin4, Tmem59l, Pacsin1, Calr, Pltp, Scd2, Ndufb5, Tpi1, Mapk3, Cspg5, R3hdm2,
Efr3a, Dner, Rasgef1a, Olfm1, Scoc, Abhd3, Gm5643, Ywhaq, Chtop, Eif3i, Map1a, Cstf2t, Fabp5, Gpr37l1, Atp5f1d, Atp6v1c1, Atp6v1a, Slc17a7, Pcbp1, Fus, Slc25a23, Camk2b, Kcnc2, Prmt8, Cdc42,
Map7d2, Lamp1, Ttyh1, Sez6l2, Hnrnpa3, Sparc, Psmb7, Ldhb, Trf, Atp1a2, Smim13, Cct6a, Eif2s3x, Tkt, Sumo1, Tsc22d1, Atp5mk, Cic, Rtl8a, Cldn11, Arhgdia, Usp11, Coro2b, Hmgn2-ps1, Hprt1,
Dctn2, H3f3a, Tmem179, Ociad1, Rasl10b, Ptges3, Epn1, Magee1, Atp6v0c, Atp6v1d, Gad1, Atp1a3, Ndufb6, Arl8a, H3f5, Rtn3, Atp6ap2, Ssr3, Rtn1, Tmx2, Khdrbs3, Ttc7b, Stum, GM3601, Fkbp3,
Fbxl16, Snx2, Got1, Wasf1, Glyr1, GM19420, Dbn1, Camk2n2, Capza2, Gstm5, Tomm20, Arl8b, Rab11a, Selenok, Gap43, Sowaha, C1ql3, Tomm6, Prkaca, Akirin2, Tspyl4, Rab5a, Gaa, Necap1, Kctd12,
Hnrnph2, Id4, Cnih2, Ddit4, Atp1a1, Trim2, Atp6v0b, Myo5a, Tspyl1, Vdac3, Dnaja1, Hsp90b1, Srp14, Golga7, Mtpn, Thy1, Septin5, Cyfip2, Lmo4, Wbp2, Usp22, Apbb1, Ndfip1, Gja1, Ca2,
Necab2, Uqcrc2, Atp6v0d1, Negr1, Uqcrc1, Tmem151a, Vamp2, Gpx4, Nell2, Cd47, Amph, Tppp, Vapa, Rhoa, Dcaf12l1, Ttyh3, Cep170b, Serinc1, Syt4, Cbx6, Actr3, Lrrc4b, Sncb, Chd3, Igfbp2,
Gstp1, Ndufb10, Syt11, Eif4g2, Rabac1, Rab5c, Fbxw7, Ghitm, Prrt1, Slc4a10, Cadps, Stk25, Actr2, Cmip, Tmbim6, Prkar1a, Plp1, Rhob, Dlgap3, Gatd3a, Ndufs2, Trim32, Canx, Tspan3, Pgrmc1,
Cycs, Mt3, Snx17, Cox5a, Tmem50a, Scg5, Taf9-ps, Rbbp7, B2m, Hnrnpa0, Sms, Vbp1, Mfge8, Ddx3x, Adgrb2, Hk1, Cpeb4, Rnf227, Mrtfa, Npdc1, B3GNT1, AW046287, C030034E14Rik, Zfp365, Uqcrh,
Ddx5, Hsph1, Abr, Crmp1, Ptn, Chst1, Vcp, Zbtb18, Mal2, Elmod1, Strn4, Nalf1, Tspan13, Swi5, Nr2f1, Kctd13, Clip3, Mpc1, Ywhaz, Retreg2, Ywhag, Dlg4, Rps8, Sv2a, Hsp90ab1,
Pafah1b1, Prdx6, Snph, Psma4, Icam5, Neurod6, Paics, Tubb4a, Ube2e1, Igsf8, Cfap36, Gabra1, Zic1, Eid1, Ctbp1, Cend1, Apba2, Clstn1, Dlgap1, Celf4, Ppp1cb, P4htm, Pnkd, Ly6h, 2310022B05Rik,
Rpl32, Hnrnpk, Itpka, Rab1b, Vgf, Git1, Ly6a, Tubb2b, Ftl2-ps, Dstn, Crym, Rpl14-ps1, Ndrg2, Napb, Tusc3, Polr2m, Scg2, Cd200, Slc22a17, Map7d1, Grina, Rpl7, Rpl22, Calm1, Nrgn,
Eif1, Nefl, Gabbr1, Itgb8, Itfg1, Glud1, Gnai2, Timp2, Rcn2, Shank3, Tceal3, Slc25a46, Klc1, Gm12191, 2900097C17RIK, Fbxo11, Gm10269, Arpc1a, Ahcyl1, Mettl9, Adgrl1, Laptm4a, Actn4, Ndrg3, Eif5a,
Ubl3, Naca, Frrs1l, Zcchc18, Rab2a, Rraga, Csde1, Bhlhe22, Phyhipl, Synpr, Ptprn, Nefm, Cadm1, Gabarap, Caln1, Yaf2, Dbp, Atp5pb, Septin7, Maged1, Ywhab, Dynll2, Pcsk1n, Eif1b, Nnat,
Pnma8b, Arl2bp, Gm14419, H1f0, Psap, Mtch1, Eef1b2, Eif4a1, Septin9, Sumo2, Atp6ap1, Pdia3, Macroh2a1, Plppr4, Synj1, Paip2, Gucy1b1, Rad21, Stxbp1, Adcy1, Tceal9, Slc24a3, Ctsd, Rab6b, Dnajb9, Ank,
Gabra5, Ptp4a2, Pfn1, Dhx15, Pip4p2, Slc2a1, Prkcg, Tle5, Gabarapl1, Ndufs3, Phyhip, Pdap1, Cck, Morf4l2, Ccni, Camta2, Arpc4, Lrrc58, Eid2, Pdxp, Ywhae, Skp1, Nars1, Prkar1b, Fam131a,
Selenop, Uqcrfs1, Set, Arxes2, Enpp2, Pgam1, Mff, Ube2d2a, Atxn7l3, Cdc50a, Fam171b, Sh3bgrl, Hspd1, Cd81, Prdx2, Gfap, Dzank1, Foxg1, Cnr1, Fgf13, Rheb, Csrp1, Wdr82, Hnrnpul1, Mapk8ip1,
Atl1, Cacybp, Ran, Pura, GM19550, Psmb4, Mgp, Lhx2, Slc25a22, Nptn, Klhl2, Cadm4, Sec23a, Suclg1, Spop, Ik, Arl1, Ptma, Ap2b1, Nap1l5, Atp1b2, Atp5po, R3hdm4, Vsnl1, Tmcc2,
Sst, Kifc2, Tafa2, Shisa4, Rnf208, Jph4, Tmsb10, Gm3150, Gdi2, Bex2, Ncdn, Aco2, Cracdl, Eef2, Bex1, Laptm4b, Ccn3, Tmem47

Down-regulated or lower (106):
9630010G10Rik, Actb, Actg1, Aldoa, Aldoc, Aplp1, Apoe, App, Atp1b1, B230214O09Rik, Basp1, BC094435, Hpca, Calm2, Camk2n1, Chgb, Cox4i1, Cox5b, Cox6a1, Cox6b1, Cpe, Cst3, Ddn, Dnm1, Eef1a1,
Enc1, Ero1a, Fam81a, Fth1, Gapdh, Gh, Gm10268, Gm10293, Gm10335, Gm13430, GM19558, Gm4076, Gm5805, Gm6788, Gpm6a, Hba-a2, Hspa8, LOC100048552, LOC630855, Malat1, Meg3, Morf4l1-ps1, Pfn2, Nbea, Nckap1,
Ndrg4, Ndufa13, Nsmf, Pebp1, Plekhb1, Ppia, Ppp2r1a, Mbp, Prnp, Rpl13, Rpl17-ps10, Rpl23, Rpl23a, Rpl26, Rpl27a, Rpl3, Rpl31-ps12, Rpl31-ps17, Rpl34, Rpl35a, Rpl37a, Rpl38, Rpl39-ps1, Rpl4, Rpl41,
Rpl7a, Rpl9, Rplp1, Rps14, Rps15, Rps16-ps2, Rps17, Rps2, Rps23, Rps26, Rps27a, Rps27rt, Rps28, Rps29, Rps3a1, Rps6-ps4, Saraf, Selenow, Snap25, Snhg11, Snrpn, Sptan1, Srsf5, Tmsb4x, Tpt1,
Ttr, Tuba1a, Tuba1b, Ubb-ps, Uba52, Uqcrb

Set: Mouse hippocampus 9 months vs 14 months GSE48911 aging:384
Study: GSE48911
